MCM4
Homo sapiens, Harmonizome dataset LINCS L1000 CMAP CRISPR Knockout Consensus Signatures

minichromosome maintenance complex component 4. The protein encoded by this gene is one of the highly conserved mini-chromosome maintenance proteins (MCM) that are essential for the initiation of eukaryotic genome replication. The hexameric protein complex formed by MCM proteins is a key component of the pre-replication complex (pre_RC) and may be involved in the formation of replication forks and in the recruitment of other DNA replication related proteins. The MCM complex consisting of this protein and MCM2, 6 and 7 proteins possesses DNA helicase activity, and may act as a DNA unwinding enzyme. The phosphorylation of this protein by CDC2 kinase reduces the DNA helicase activity and chromatin binding of the MCM complex. This gene is mapped to a region on the chromosome 8 head-to-head next to the PRKDC/DNA-PK, a DNA-activated protein kinase involved in the repair of DNA double-strand breaks. Alternatively spliced transcript variants encoding the same protein have been reported. [provided by RefSeq, Jul 2008] (NCBI Entrez Gene Database, 4173)

Link: https://ncbi.nlm.nih.gov/gene/4173
Set type: gene perturbation
Association: gene-gene associations by differential expression of gene A following perturbation of gene B
Measurement: gene expression by L1000 assay

Increased expression (250):
RPS4Y1, EIF1AY, SERPINE2, KDM5D, IGFBP5, HBB, CA12, GAPDH, GLOD4, LTBP1, UGCG, ZDHHC6, RAMP1, ALDH1A3, UCHL1, CETN2, TFPI, DEFB1, PITX3, CHKB, EMX2, ARID4A, MGP, CRYL1, MAOA,
ATP2B4, MT1F, CYP1B1, CES1, SRPX, ALDH7A1, MT1G, TACSTD2, PPA2, TGM2, CCL20, SH3YL1, SRGN, GNAS, PBLD, AQP3, TNFAIP8, DHTKD1, BPHL, ST6GAL1, GLUD1, SSX2IP, ARL3, ATXN1, TMEM231,
RLIG1, WFDC2, SATB2, MEIS1, HAL, PRPF4, LTA4H, DIRAS3, ELF3, IGFBP2, MT1X, PPP3CB, SFRP1, PAPSS1, IFI6, CFI, CDC42EP3, CEP15, ALDH4A1, HSD17B4, MLF1, KLHDC2, HMGB3, NETO2, EYA2,
ID4, PPP3CA, MT1H, GSTO1, DEFA4, LBH, MSMO1, RDH11, HS2ST1, KIFAP3, SLC15A2, NIT2, ARG1, MRTFB, ELOVL6, DLGAP5, POLE2, OLFM4, MT1HL1, NME5, ADH5, CSRP1, ANXA6, DDX3Y, EXTL2,
RRAGA, SCGB1A1, TMEM106B, CYP4F3, PIK3R1, BNIP3L, CDCA4, KYNU, PLCB1, DNMBP, PENK, ECI2, UPK1B, ALDH9A1, ANXA4, DIP2C, TM7SF2, SLC37A4, BNIP3, DPEP1, ERLIN1, GOLM1, HS3ST1, CUEDC1, PCYOX1L,
LEPR, IDH1, TXN, IL33, TMOD1, AKR1C3, IFIT5, TUBA1A, APPBP2, BBOF1, SLC35A5, F8, PRKCB, CD200, GSTM3, AKR7A2, DCXR, JPT2, BCHE, MIOS, TKTL1, SPRED2, HSD17B12, AZF1, CRIP2,
KRCC1, WASHC4, AK4, PRDX3, F2RL1, FAM171A1, ZBTB18, RETREG3, RGS10, ZNF606, ELOVL5, HMGCR, ALDH6A1, GLDC, SERPINB6, RAC2, TSPAN7, PHACTR1, SEC14L2, KANK2, LRIG1, STOM, RPS5, GPX7, CCNA1,
GCA, ARMCX6, CTSG, ENPP4, PRAME, H2AZ2, SCRG1, TIPRL, ICAM2, IPO13, STK38L, CPM, NT5E, TREM1, TMX4, SLC3A1, PCGF2, ALDH2, NPY, KCNJ15, LAMC2, DET1, ELK3, NIPSNAP2, PFDN5,
SKP1, FKBP3, ZNF443, VTCN1, ENO2, HOPX, SHLD2, MAMLD1, CLEC11A, BPIFA1, GALNT10, ST3GAL6, GET1, FAR2, ALAD, HSDL2, AOC1, DDAH2, F2R, ALDH3A1, LANCL1, BDH2, ERG28, SLCO1B3, DDIT4,
GSS, IQCK, PNMA1, TMEM168, INSIG1, AMMECR1, TDRD7, SLC30A9, MT1M, BMPR1A, MT1E, P4HA1, PRAF2, AGA, TSPAN6, GLO1, IDH2, MECOM, PLGRKT, EEF1B2, PORCN, LSM2, PBX1, HPF1, SHROOM2

Decreased expression (250):
XIC, MAP7, TCTA, SGK1, NEAT1, CHAC1, EEF1A2, MMP3, RGS5, JMJD6, CA2, CD40, WARS1, CCN2, BMP4, SERPINA1, CGA, C1QA, PAK1, CD36, ATF3, CLU, RGCC, CXCL9, IL32,
SLC38A1, FGL2, CCNA2, CPE, GAB2, EPB41L3, SMCO4, TAGLN, COL11A1, COL10A1, VAMP1, FOXF2, PLXND1, TBX3, MFAP5, BMP2, STC2, SIK1, CLEC2B, HSPA6, RGS13, TOX3, CCDC86, DNAJA3, IL1R2,
OXA1L, PMP22, IFRD2, PLXNC1, RHOBTB3, DMTF1, ASNS, SYNGR3, TFAP2C, CX3CR1, ENPP2, GAL, AEBP1, PPP1R15A, RFTN1, MCM2, TLR4, CHORDC1, GBP1, GREM1, SLC7A5, RTN2, TRIB3, TM4SF1, HMOX1,
IFRD1, HSPA8, HK2, IRS2, MTUS1, DCN, ARL14, ABHD3, FSD1, PTK2, C1QB, TIMM13, AMOTL2, POU2AF1, PDGFD, KLF4, ARNT2, AZGP1, PLEKHM1, ASPN, AMDHD2, MRPS30, KRT18, CXCL13, PXDN,
CST1, MMP2, SUPV3L1, TNNC1, LRRC15, RGS16, HSPH1, NR4A2, RET, LCK, GPNMB, DNAJC2, SLC39A14, IKBKE, MYL9, FLT1, FRY, SPINT1, SHC1, SPINK4, DOCK9, GOLGA8A, PDGFRL, ADAMDEC1, TRIM36,
CADM1, FCER1A, CD163, KRT20, GASK1B, PTGER4, NR4A1, EDNRB, HSPB8, MAGEA1, SLC7A11, TMEM176B, LUM, PKD1P1, IDO1, COL16A1, SEMA6A, FGF9, SPRY2, P2RX5, ACADVL, DSE, NELL2, PIP, NTRK2,
S100A7, SLCO4A1, PDZK1IP1, LGALS4, DHRS2, TSPAN8, GABRE, OMD, PLA2G4A, ZNF395, ROBO1, TUFT1, LY96, PLK2, RAP1GAP2, INSR, PPFIA1, C3, AKAP8, L1CAM, CDV3, SIRT3, CXCL10, PEG3, AKAP17A,
PEA15, TENT4A, ARHGAP44, PON3, CCN3, RYR1, CDC42EP1, PCSK6, DDX3X, PILRB, GBP2, EGR2, C1orf56, CD55, FILIP1L, ADM, PDK4, MAGEA12, MTCL1, PPFIBP2, TPM2, COMP, AP3D1, SGCE, TNFAIP6,
S100A10, IL6, ADH1B, LOXL2, HSPA9, PTPRM, TENM3, HLA-DPA1, BHLHE41, BID, RAB7A, CACNA2D2, AURKB, PDHX, TNNT1, SNAI2, PDE4DIP, ACTA1, SLC31A2, PLXNB2, CCL8, LPIN1, CPB1, MXRA7, C3orf52,
PXDC1, SERPING1, CPVL, FOXO1, KRAS, LEF1, TFF1, MYH9, PLCXD1, EIF1AX, TIMM17B, F3, TMEM243, RUNX3, FBLN2, HSPA1A, TCP1, BEX4, ECM2, RNF128, CILP, GCH1, MUC2, RAB11FIP1, GCG
